# Paroxetine-104 mg/kg in Water-Rat-Heart-3d

Organism: Rattus norvegicus
Source: Enrichr library DrugMatrix
Set type: genes differentially expressed in rat or human cells and tissues after a compound
Resource: https://ntp.niehs.nih.gov/drugmatrix/

Up-regulated or higher (314):
Abhd2, Acaa2, Acadl, Acadvl, Ackr3, Acox1, Acsl1, Acsl4, Acta1, Acta2, Actn2, Adamts1, Adprhl1, Ak3, Akr1a1, Akr1b1, Aldh6a1, Anp32e, Anxa1, Anxa5, Arf4, Arf5, Arl2bp, Arl6ip5, Arl8b,
Atp1b1, Atp2b1, Atp5f1c, Atp5pb, B3galnt1, Bag3, Baiap2, Bckdhb, Bcr, Bhlhe41, Bzw1, Bzw2, C1qb, C1qbp, Calm2, Canx, Casq2, Cav3, Cavin1, Ccl2, Ccn2, Cd14, Cd36, Cd44, Cd63,
Cdc42, Cdc50a, Cebpd, Cfl1, Ciapin1, Ckm, Clic4, Clic5, Cltc, Clu, Copb2, Cpt1b, Cryab, Csrp3, Cstb, Ctnnal1, Ctsd, Ctsh, Cxcl1, Cycs, Dars1, Ddc, Ddi2, Decr1, Diaph1,
Dlat, Dnaja2, Dot1l, Dusp7, Echs1, Efr3a, Eif2s1, Eif3g, Eif4a1, Eif4ebp1, Eif4g2, Eif5, Entrep1, Ephx2, Etf1, Ets2, Exosc4, Fam174a, Fam98a, Fgl2, Fhl1, Fitm1, Folr1, Fth1, Fundc1,
Fyttd1, Fzd5, Gadd45a, Gbe1, Gda, Gdi2, Gfpt2, Gja1, Glul, Golga7, Got2, Gpc1, Gpihbp1, Gpnmb, Gspt1, Gstp1, Hadh, Hipk1, Hmga2, Hmgn3, Hmox1, Hnrnpa1, Hnrnpk, Hprt1, Hspa4,
Hspa8, Hspb6, Hspb7, Hspb8, Hspe1, Ibsp, Ifngr1, Ifrd1, Irf2bpl, Itgb1, Ivd, Ivns1abp, Jade1, Kank1, Kansl2, Kat2b, Kcna2, Klc1, Klhl41, Lamb2, Lamp1, Lamp2, Ldb3, Ldha, Ldhal1,
Lgals3, Lmcd1, LOC690109, Lrrfip1, Lrrfip2, Lypla2, Lyz2, Map2k1, Mcl1, Mdh1, Mdh2, Mfn2, Mgp, Mpc1, Mrpl17, Mrpl43, Mrps7, Msl3, Mybpc3, Myh9, Mypn, Ndel1, Ndufa5, Nek7, Nek9,
Nfe2l2, Nifk, Nnt, Nomo1, Nop58, Nploc4, Npm1, Nr1d2, Nudt21, Osbpl9, P2rx5, Palm2akap2, Parm1, Pccb, Pdia3, Pdk1, Pdk2, Pdk4, Pdlim4, Pdp1, Pecam1, Pelo, Penk, Pfdn2, Pfdn5,
Pfkm, Pla2g4a, Plac8, Plekhb2, Plk2, Plpp3, Pmpca, Pnpla2, Pole4, Postn, Ppfibp1, Ppm1b, Ppp1cb, Ppp2ca, Ppp2cb, Prdx1, Prkab1, Prps1, Psma1, Psma5, Psma6, Psmb7, Psmc1, Psmc5, Psmd2,
Ptgr1, Rab11b, Rab11fip5, Rab21, Rab28, Rab5if, Rac1, Rack1, Raly, Rapgef5, Rbm3, Rbm8a, RGD1563521, Rheb, Rnh1, Rock2, Rpl10a, Rps10, Rps8, Rpsa, Rrad, Rraga, Rras2, S100a16, S100a4,
Scn1a, Sdcbp, Sf3b3, Sik1, Slc25a20, Slc25a30, Slc25a4, Smad5, Snrpb, Snw1, Sod2, Sparc, Spcs3, Srgn, Srsf11, Srsf5, Stat3, Sts, Stt3b, Stx4, Sub1, Swi5, Sypl1, Tagln2, Tarbp2,
Tceal8, Tcp11l2, Tfam, Timm23, Tmed2, Tmem65, Tmod1, Tnfrsf12a, Tnfsf12, Tpm4, Tpt1, Trio, Tsc22d1, Tsc22d2, Tspan12, Tspan3, Ttn, Tubb4b, Txnip, Tyrobp, Uba2, Ube2b, Ube2j2, Ube2z, Ubl3,
Ubr5, Ugdh, Ugp2, Urod, Use1, Usp14, Usp28, Vdac2, Vmp1, Xirp1, Xpr1, Zeb1, Zfp330, Zfp36l1

Down-regulated or lower (286):
Acat1, Acyp1, Adamtsl4, Adora3, Adprs, Afg3l2, Akt1, Akt2, Alas1, Alas2, Apoo, Araf, Arap1, Arhgap21, Arid2, Atp5f1a, Atp5mc1, Atp5mc3, Atp5mf, Atp5po, Atp6v1f, Baat, Banf1, Bckdk, Bmal1,
Bola3, C13h1orf115, C20h6orf136, Ca14, Cav1, Cavin2, Ccng1, Cd74, Cdc5l, Cep85, Chd4, Chst10, Cidea, Cisd3, Cmbl, Coa5, Col4a1, Col4a5, Col5a1, Col5a3, Col6a1, Col6a3, Commd9, Coq10a, Cox14,
Cox6a2, Cox7a2l, Cpt2, Crat, Cs, Ctdsp1, Cuta, Dcn, Ddit4l, Depp1, Dhdds, Dhrs11, Dmac1, Dnajb9, Dnpep, Dram2, Dsp, Dus1l, Dyrk2, Ehd2, Ehd4, Eln, Etfb, Fabp4, Fam120a,
Fblim1, Fbxw5, Fhl2, Fmc1, Fos, Fuom, Gnb1, Gpx3, Grn, Guk1, Gypc, Hadhb, Hcfc1r1, Herpud1, Hhatl, Hk1, Hltf, Hopx, Hrc, Htra3, Idh3a, Igfbp5, Immt, Iqsec2, Irf7,
Irf9, Isg20l1, Isyna1, Itga7, Itm2c, Jam2, Kansl3, Kcnk3, Kgd4, Klc4, Kmt2b, Lamtor1, Lamtor2, Lamtor4, Ldhb, Lgals1, Lgals3bp, Lix1l, Lman1, LOC100910973, LOC120102456, LOC682217, Luc7l2, Lum, Macrod1,
Maf1, Mag, Mavs, Mcee, Mcrip2, Med1, Mef2a, Mfn1, Micos10, Mif, Miga2, Mmp15, Mpst, Mrpl15, Mrpl28, Mrpl42, Mrps12, Mrps23, Mrps5, Mtch2, Mxd4, Myadm, Myh11, Ndrg4, Ndufa3,
Ndufb10, Ndufb11, Ndufb5, Ndufb7, Ndufb8, Ndufs2, Ndufs7, Ndufv2, Nedd4, Nlgn2, Nrep, Obscn, Ola1, Otud4, Oxa1l, Pabir1, Pacc1, Pacsin2, Paqr6, Park7, Pcmtd2, Pcsk6, Pde6d, Pecr, Pgam1,
Pgk1, Pitpnb, Pkdcc, Plbd2, Plcg1, Plec, Plekhf1, Plpp7, Plxnd1, Pmm2, Pmvk, Pnrc1, Poglut3, Popdc2, Ppa1, Ppp1r14c, Ppp1r3c, Prdx2, Prpf6, Prph, Prr14, Psmb3, Psme1, Ptgr2, Ptp4a3,
Pts, Pxdn, Pyroxd2, Rab3a, Rangrf, Rarres2, Rbbp7, Rbpms2, Rere, Retsat, RGD1561117, RGD1561181, Rnase4, Rnf10, Rpl23, Rpl29, Rpl32, Rpl39, Rpl6, Rps15, Rps17, Rps19, Rps3a, Rrp7a, Rtl8a,
Rtn1, Samm50, Schip1, Scp2, Sdhb, Sdhd, Selenop, Selenow, Septin4, Serping1, Sert1, Sh3bgr, Slc12a7, Slc16a1, Slc25a3, Slc35f5, Slc38a2, Slc4a1ap, Slc6a8, Sln, Slpi, Smpd1, Smtn, Sorbs1, Sox18,
Sparcl1, Spink8, Sptbn1, St3gal5, Stard7, Stmn1, Tacr1, Tcf4, Tfrc, Timm10, Timm17a, Timp4, Tmem14c, Tmem256, Tmem38a, Tmem41a, Tns1, Tob2, Tpm1, Tpm2, Tppp3, Trak1, Trim35, Trim63, Tsc22d4,
Txn1, Unc119, Uqcrh, Usp5, Vdac3, Vegfb, Vim, Wbp1l, Wdr83os, Ywhah, Zdhhc4
